Mebendazole_NCI-H2347
Homo sapiens, Harmonizome dataset Tahoe Therapeutics Tahoe 100M Perturbation Atlas

Mebendazole perturbation in NCI-H2347 cell line (Tahoe Therapeutics)

Set type: drug perturbation
Association: gene-drug perturbation associations by differential expression of gene following drug perturbation
Measurement: gene expression by RNA-seq

Increased expression (100):
- FN1 (fibronectin 1)
- FTH1 (ferritin heavy chain 1)
- ACTG1 (actin gamma 1)
- EEF2 (eukaryotic translation elongation factor 2)
- TMSB4X (thymosin beta 4 X-linked)
- CALR (calreticulin)
- MYH9 (myosin heavy chain 9)
- NDRG1 (N-myc downstream regulated 1)
- VEGFA (vascular endothelial growth factor A)
- BHLHE40 (basic helix-loop-helix family member e40)
- PLEC (plectin)
- PLAU (plasminogen activator, urokinase)
- SDC4 (syndecan 4)
- HSPA8 (heat shock protein family A (Hsp70) member 8)
- HSP90AA1 (heat shock protein 90 alpha family class A member 1)
- G0S2 (G0/G1 switch 2)
- POTEF (POTE ankyrin domain family member F)
- PTMA (prothymosin alpha)
- CCNL1 (cyclin L1)
- LAMB3 (laminin subunit beta 3)
- TPM3 (tropomyosin 3)
- FLNA (filamin A)
- PPP1R15A (protein phosphatase 1 regulatory subunit 15A)
- MAL2 (mal, T cell differentiation protein 2)
- EEF1G (eukaryotic translation elongation factor 1 gamma)
- CTSB (cathepsin B)
- RPL7A (ribosomal protein L7a)
- DDIT4 (DNA damage inducible transcript 4)
- QSOX1 (quiescin sulfhydryl oxidase 1)
- SEMA3B (semaphorin 3B)
- HLA-B (major histocompatibility complex, class I, B)
- LAMC2 (laminin subunit gamma 2)
- GPX4 (glutathione peroxidase 4)
- ADM (adrenomedullin)
- HNRNPA1 (heterogeneous nuclear ribonucleoprotein A1)
- SUPT5H (SPT5 homolog, DSIF elongation factor subunit)
- RBM25 (RNA binding motif protein 25)
- SLC2A1 (solute carrier family 2 member 1)
- RPL3 (ribosomal protein L3)
- RPL4 (ribosomal protein L4)
- APLP2 (amyloid beta precursor like protein 2)
- P4HB (prolyl 4-hydroxylase subunit beta)
- AHDC1 (AT-hook DNA binding motif containing 1)
- HSP90AB1 (heat shock protein 90 alpha family class B member 1)
- MYL6 (myosin light chain 6)
- EEF1A1 (eukaryotic translation elongation factor 1 alpha 1)
- SREK1 (splicing regulatory glutamic acid and lysine rich protein 1)
- TMED9 (transmembrane p24 trafficking protein 9)
- RPS3 (ribosomal protein S3)
- NFKBIA (NFKB inhibitor alpha)
- MSN (moesin)
- DNAJC5 (DnaJ heat shock protein family (Hsp40) member C5)
- EIF4H (eukaryotic translation initiation factor 4H)
- SPTBN1 (spectrin beta, non-erythrocytic 1)
- RPN1 (ribophorin I)
- TMSB10 (thymosin beta 10)
- KRT8 (keratin 8)
- SEC23A (SEC23 homolog A, COPII component)
- SPAG5 (sperm associated antigen 5)
- PPARD (peroxisome proliferator activated receptor delta)
- EHBP1L1 (EH domain binding protein 1 like 1)
- SF3A1 (splicing factor 3a subunit 1)
- APP (amyloid beta precursor protein)
- COL6A1 (collagen type VI alpha 1 chain)
- CRABP2 (cellular retinoic acid binding protein 2)
- TJP2 (tight junction protein 2)
- TNIP1 (TNFAIP3 interacting protein 1)
- EIF3A (eukaryotic translation initiation factor 3 subunit A)
- HDGF (heparin binding growth factor)
- SRRM2 (serine/arginine repetitive matrix 2)
- PCBP2 (poly(rC) binding protein 2)
- SMAD3 (SMAD family member 3)
- RAD23B (RAD23 nucleotide excision repair protein B)
- SFTPA2 (surfactant protein A2)
- RPL19 (ribosomal protein L19)
- AREG (amphiregulin)
- YWHAZ (tyrosine 3-monooxygenase/tryptophan 5-monooxygenase activation protein zeta)
- RPS17 (ribosomal protein S17)
- FLNB (filamin B)
- MT2A (metallothionein 2A)
- HOOK2 (hook microtubule tethering protein 2)
- ENO2 (enolase 2)
- HNRNPH1 (heterogeneous nuclear ribonucleoprotein H1)
- EIF4B (eukaryotic translation initiation factor 4B)
- PLAUR (plasminogen activator, urokinase receptor)
- CNBP (CCHC-type zinc finger nucleic acid binding protein)
- HLA-A (major histocompatibility complex, class I, A)
- CLDN4 (claudin 4)
- KRT18 (keratin 18)
- DUSP10 (dual specificity phosphatase 10)
- NPM1 (nucleophosmin 1)
- RPL13A (ribosomal protein L13a)
- ELF3 (E74 like ETS transcription factor 3)
- CSF2 (colony stimulating factor 2)
- UBA6 (ubiquitin like modifier activating enzyme 6)
- MCL1 (MCL1 apoptosis regulator, BCL2 family member)
- ARPC3 (actin related protein 2/3 complex subunit 3)
- PNN (pinin, desmosome associated protein)
- MACROH2A1 (macroH2A.1 histone)
- ITPR3 (inositol 1,4,5-trisphosphate receptor type 3)

Decreased expression (100):
HSPA5, GAPDH, ITGA2, ERO1A, PARP14, HSP90B1, TPT1, RPL34, CANX, CD2AP, ZSWIM6, RPLP0, IFI16, S100A6, CALM2, EXT1, S100A10, IFI27, SEC31A, FBXO32, TMEM123, LIMCH1, SQSTM1, RPS13, CD55,
IFIH1, EFNA5, RPLP1, ARL6IP1, RPS24, HIF1A, STAT1, FNDC3B, IFI6, ARID4B, TM4SF1, PLOD2, PGK1, DDX60, CEP350, TAX1BP1, VIM, H1-0, COXFA4L3, NF1, RPS25, FAM162A, ANKIB1, FTL, KDM5B,
BZW1, EIF2AK2, TUBA1B, CCND1, SP100, ENO1, MAP4, ERC2, LMO7, ZBTB20, ERRFI1, RPS8, LPP, MX2, NAP1L1, F3, PLSCR1, TANC2, RBPJ, ASH1L, CSTB, DDX60L, ABL2, ARF1, AHNAK,
MYL12A, ERBIN, RAI14, CERT1, LDHA, AFF4, PICALM, RPS27A, RPLP2, IFIT3, RTN3, AP3B1, RPS6, RAB1A, TKT, IRF2BP2, RYBP, ANKRD17, RAB11FIP1, CTNNB1, VCL, PALLD, CASK, BLZF1, DSG2
